CPC004 VCAP 6H-robustic acid-10.0
Homo sapiens, Enrichr library LINCS L1000 Chem Pert

Set type: genes differentially expressed after treatment with a drug or compound
Resource: https://clue.io/

Up-regulated or higher (37):
- GLUL (glutamate-ammonia ligase)
- CEACAM5 (CEA cell adhesion molecule 5)
- NRXN3 (neurexin 3)
- DPT (dermatopontin)
- ABCC6 (ATP binding cassette subfamily C member 6)
- CHRNG (cholinergic receptor nicotinic gamma subunit)
- CD3E (CD3 epsilon subunit of T-cell receptor complex)
- IGHM (immunoglobulin heavy constant mu)
- PTPRJ (protein tyrosine phosphatase receptor type J)
- NOX4 (NADPH oxidase 4)
- EHBP1 (EH domain binding protein 1)
- CBL (Cbl proto-oncogene)
- NQO2 (N-ribosyldihydronicotinamide:quinone dehydrogenase 2)
- KCNK5 (potassium two pore domain channel subfamily K member 5)
- ERBB3 (erb-b2 receptor tyrosine kinase 3)
- BAHCC1 (BAH domain and coiled-coil containing 1)
- TRAM2 (translocation associated membrane protein 2)
- ZSCAN18 (zinc finger and SCAN domain containing 18)
- KLHL26 (kelch like family member 26)
- PTK2B (protein tyrosine kinase 2 beta)
- PLSCR2 (phospholipid scramblase 2)
- MMP1 (matrix metallopeptidase 1)
- ARHGAP28 (Rho GTPase activating protein 28)
- RFX1 (regulatory factor X1)
- SLC29A1 (solute carrier family 29 member 1 (Augustine blood group))
- FGA (fibrinogen alpha chain)
- ADD3 (adducin 3)
- KCNA3 (potassium voltage-gated channel subfamily A member 3)
- GAR1 (GAR1 ribonucleoprotein)
- RPAIN (RPA interacting protein)
- PIH1D1 (PIH1 domain containing 1)
- CNKSR1 (connector enhancer of kinase suppressor of Ras 1)
- ZNF83 (zinc finger protein 83)
- NR2E3 (nuclear receptor subfamily 2 group E member 3)
- ACSF2 (acyl-CoA synthetase family member 2)
- MAP7D1 (MAP7 domain containing 1)
- TCFL5 (transcription factor like 5)

Down-regulated or lower (45):
- ABHD6 (abhydrolase domain containing 6, acylglycerol lipase)
- AKR1C1 (aldo-keto reductase family 1 member C1)
- AP2S1 (adaptor related protein complex 2 subunit sigma 1)
- ASB4 (ankyrin repeat and SOCS box containing 4)
- AURKA (aurora kinase A)
- B4GALT1 (beta-1,4-galactosyltransferase 1)
- BLNK (B cell linker)
- BLOC1S1 (biogenesis of lysosomal organelles complex 1 subunit 1)
- BNIP3L (BCL2 interacting protein 3 like)
- BRD3OS (BRD3 opposite strand)
- C2CD2 (C2 calcium dependent domain containing 2)
- CAPN1 (calpain 1)
- CCNL2 (cyclin L2)
- CD40 (CD40 molecule)
- CD44 (CD44 molecule (IN blood group))
- CD84 (CD84 molecule)
- CDK10 (cyclin dependent kinase 10)
- CFLAR (CASP8 and FADD like apoptosis regulator)
- CLDN18 (claudin 18)
- CPSF6 (cleavage and polyadenylation specific factor 6)
- DBR1 (debranching RNA lariats 1)
- DHX29 (DExH-box helicase 29)
- DNASE2 (deoxyribonuclease 2, lysosomal)
- DUSP7 (dual specificity phosphatase 7)
- ECEL1 (endothelin converting enzyme like 1)
- EIF3G (eukaryotic translation initiation factor 3 subunit G)
- ERGIC3 (ERGIC and golgi 3)
- ESD (esterase D)
- FUBP1 (far upstream element binding protein 1)
- GBX1 (gastrulation brain homeobox 1)
- GYS1 (glycogen synthase 1)
- HESX1 (HESX homeobox 1)
- HEXIM1 (HEXIM P-TEFb complex subunit 1)
- IFNA2 (interferon alpha 2)
- IL16 (interleukin 16)
- ITGA2B (integrin subunit alpha 2b)
- KCNJ13 (potassium inwardly rectifying channel subfamily J member 13)
- MOG (myelin oligodendrocyte glycoprotein)
- NR2C2 (nuclear receptor subfamily 2 group C member 2)
- NR2E1 (nuclear receptor subfamily 2 group E member 1)
- NUP210 (nucleoporin 210)
- P2RY13 (purinergic receptor P2Y13)
- RRN3 (RNA polymerase I transcription factor RRN3)
- SEC61A2 (SEC61 translocon subunit alpha 2)
- TFDP1 (transcription factor Dp-1)
